APCS
Homo sapiens, Harmonizome dataset LINCS L1000 CMAP CRISPR Knockout Consensus Signatures

amyloid P component, serum. The protein encoded by this gene is a glycoprotein, belonging to the pentraxin family of proteins, which has a characteristic pentameric organization. These family members have considerable sequence homology which is thought to be the result of gene duplication. The binding of the encoded protein to proteins in the pathological amyloid cross-beta fold suggests its possible role as a chaperone. This protein is also thought to control the degradation of chromatin. It has been demonstrated that this protein binds to apoptotic cells at an early stage, which raises the possibility that it is involved in dealing with apoptotic cells in vivo. [provided by RefSeq, Sep 2008] (NCBI Entrez Gene Database, 325)

Link: https://ncbi.nlm.nih.gov/gene/325
Set type: gene perturbation
Association: gene-gene associations by differential expression of gene A following perturbation of gene B
Measurement: gene expression by L1000 assay

Increased expression (250):
RPS4Y1, KDM5D, EIF1AY, DDX3Y, ERBB3, SIRT3, TBC1D16, RXRA, BCHE, CBS, AURKB, ANXA6, TIMP3, COL6A2, CDC20, MFAP2, CNPY3, USP9Y, SKIC2, SMYD3, SPRY1, COL6A1, FASN, PCOLCE, POLR2L,
AUTS2, ELN, POSTN, NSD2, MYH10, PSRC1, COL1A2, HAS2, PAFAH1B1, S100A4, LRRC15, ZDHHC6, MN1, GNAS, PXDN, MMP2, SLC35E2B, COL3A1, PTP4A3, HMGB1, HDAC6, NUSAP1, SLC22A1, BCAT2, SHB,
COL9A2, TRAPPC3, GTSE1, CD320, GLO1, CBX5, DHFR, LIG1, CDC25B, FSTL1, TNK2, MYB, ID1, AGAP1, ADD3, LRIG1, CBX1, LUM, TDO2, SOX11, MOK, ITPR3, TACC3, CPNE1, EIF4H,
GGA1, PNN, DEAF1, PGGHG, IPO9, ZSCAN18, SMARCA1, CRP, HOXB2, SKP2, CDC7, PLCXD1, RNASEH2A, STUB1, SRSF6, SLC25A15, HNRNPA3, PMM2, PTP4A2, PER3, ZNF106, HRAS, NVL, MTRR, GNPAT,
NBPF10, SYNE3, RBFOX2, PACSIN2, C9, TK1, CSNK1E, LMNB2, ESPL1, LMNB1, CACNA2D2, H2AZ2, NASP, HNRNPH3, ILF3, TMEM106C, MLPH, HACD1, RERE, PSMD2, HOXB6, TECR, DDR2, KIF1B, TTTY15,
EXOC7, SPRY4, IMPA2, VTCN1, EXOSC10, SRSF7, CCNF, AKAP8L, KDM1A, CTSZ, CHI3L1, CYP2B6, FUT1, BGN, RPS5, CCNL2, TUBB4B, WWC3, CYP39A1, HTATSF1, NXN, REEP1, APMAP, TEX30, SLC27A3,
ANP32A, C2orf68, HIP1, TNNI1, TIMP1, ACSL5, NKTR, PYGL, XPNPEP1, CUL4A, MYL1, MGAT4B, KAZN, CYP2A6, AZGP1, FUS, TENT4A, RIC8A, PFKM, RBM39, ZBTB18, ST18, PCGF3, KIFC1, RAPSN,
OBSL1, CPSF1, MCM5, DLGAP5, NDRG3, CKM, GPX7, CTPS1, CAD, ABCC4, USP48, NSMF, ACIN1, ACAT2, DGCR8, AMH, SCUBE2, RBCK1, GRHPR, CALCA, SIX1, MLEC, EIF4G3, NPC1, TNNT1,
PPP2R3B, XRCC6, TYMS, CDCA3, ATP2A2, TPX2, TMEM39B, RALGDS, PYCR1, CDA, CBFA2T2, DHCR24, CDK5RAP1, MYBL2, USP21, AKR7A2, TYK2, HNRNPA2B1, FAAP100, UAP1, KIF18B, WIZ, NAP1L4, RYR1, RBM10,
TTN, ERBB4, ECM1, FKBP9, TNKS, ZIC1, PSMD13, DDX39A, TEAD4, PKP4, NLGN4Y, MB, LOX, DVL1, COLEC12, ZMYM4, AKR1D1, DCPS, EEF1A2, PIK3C2B, ELAC2, ADO, PIMREG, SLC20A1, SLC16A6

Decreased expression (250):
XIC, RNF167, S100P, CSTA, IFI27, ALDH1A1, ANXA1, NEDD9, FXYD3, HSPA1A, DKK1, LYN, TCIM, FGF13, SERPINA1, THBS1, SYT1, SMC1A, LXN, CTSC, AQP3, ISG20, KYNU, LITAF, ABCG2,
AGR2, HSPB1, ATF3, TGM2, FYB1, GPRC5A, GABRP, ADIRF, LGALS13, H1-2, CAMK2N1, MMP7, HOPX, TOX3, CYP1B1, COG7, VAMP8, PEG3, GUCY2C, PTGER4, PALLD, ALCAM, AKAP12, RARRES1, CXCL2,
NR2F2, TSPAN1, SORBS2, ROBO1, DRC9, DIO2, AREG, ADM, PPARG, TFF1, CA2, SAT1, KRT7, SMPDL3A, TGFA, KRT81, TACSTD2, ITK, BIRC3, MT1F, CCN2, KRT6A, ACP5, KRT13, HTR2B,
EIF2S3, ARHGEF3, AOC1, AMIGO2, LY75, STOM, GOLT1B, PIR, CHGB, GLIPR1, CTSS, PDK4, SFRP1, EIF5A, IFI44L, CDKN1A, HMGCS2, ABHD4, DNAJC6, PLPP1, FABP4, TRIB2, OPN3, CLCA4, CXCL13,
AK4, NELL1, CLU, GALNT12, TPD52L1, DHRS2, ETNK1, CLDN8, TUBB2A, CA4, COL14A1, GPR137B, CHRDL1, EPCAM, H2BC5, HSPH1, CCN3, TBX3, SLC6A14, AKR1B10, RGCC, ERAP2, IL2RG, LYZ, CORO1C,
DNAJB9, IKBKE, IRF6, MAF, MAN1A1, GPX2, SLC35A3, MT1G, HEPH, PIK3IP1, CCNA1, REL, SKAP2, PLOD2, ZEB2, RCAN1, ADAMDEC1, HSD11B2, GALC, H2AC6, IL18, PARM1, CMAHP, NCAM1, ADH1B,
TSC22D2, RASGRP1, CD86, TSPYL5, PNRC1, CAST, COTL1, KLF4, LPAR6, TFEC, KLHL24, SLC31A2, MMP12, CYBB, MT1X, TM4SF1, H2AC8, PRPS2, MAL, JUNB, TFPI, SPINT2, BTG1, DUSP5, RRAGD,
PCSK5, SERPINB1, NTRK2, EIF2AK3, ENPP2, ZG16, THSD7A, DMD, S100A10, FCGBP, KRT15, GULP1, PLN, MCL1, LMOD1, P2RY14, GCH1, ADPRM, CD59, GREB1, LEPROT, PTPRN2, FNDC3B, TAC1, TNFSF10,
ARID5B, NPY1R, LRRN3, LAMP3, NRCAM, PTP4A1, RGS4, KRT17, IL7R, LBH, CITED2, PALMD, SLC26A3, GEM, OFD1, CD69, ZNF267, CEACAM5, CLIC2, RAB9A, FABP5, TCEAL1, HSPB8, RFK, RND3,
TSPAN13, COL4A5, HSPA2, TSPAN31, CPM, EMCN, ISG15, EDNRB, CD27, RHOB, ECM2, ATP6AP2, PDZK1IP1, CHMP5, MITF, CYP1A1, HCK, CXCL8, MARCKS, IFIT3, ABCA8, HTATIP2, IDS, SGK1, FAXDC2
